# Nr1i3 KO mouse GSE40120 sample 3055

Organism: Mus musculus
Source: Enrichr library Gene Perturbations from GEO
Set type: genes differentially expressed after knockdown, knockout, mutation or overexpression of the named gene
Resource: http://www.ncbi.nlm.nih.gov/geo/

Up-regulated or higher (280):
1200015M12Rik, 1200016E24RIK, 3930401B19Rik, Aacs, Abca1, Abhd1, Abhd15, Acat1, Acnat2, Acox1, Acss2, Actg1, Adat2, Adi1, AIM1, Aldh1l1, Alyref2, Ang, Apcs, Apoa4, Arg1, Arhgap5, Asic5, Asl, Tat,
Atf5, Atf7ip, Atg16l1, AU020206, Avpr1a, BC089597, Bckdhb, Bcl3, Bhlhe40, Bhmt, Bnip3, Btg2, Ccdc25, Ccn2, Ccnf, Cd207, Cdip1, Cdkn1a, Cdo1, Cebpb, Cebpd, Ces1g, Chac1, Chka, Cirbp,
Clpx, Cox6b2, Creld2, Ctsf, Cux2, Cxcl1, Cxcl14, Cyb561, Cygb, Cyp17a1, Cyp2c39, Cyp4a10, Cyp4a14, Cyp51, Cyp7b1, Ddit4, Dedd2, Dhcr7, Dmgdh, Dnajb11, Dnajc12, Dnajc3, Dstn, Dusp1, E430024C06RIK,
Ech1, Efhd2, Egfr, Egr1, Eif1a, Eif2b4, Ell, Elovl5, Epas1, Erg28, Errfi1, Extl1, Fabp5, Fasn, Fbxo31, Fdft1, Fetub, Fgf1, Fkbp5, Fn1, Foxa3, Foxq1, Gadd45g, Gde1, Rgs16, Gdpd3,
Gfra1, Glud1, Glul, Gm3579, GM3601, Gm4354, Gnat1, Got1, Gpld1, Gpr146, Gpt2, Gpx3, Grn, H2-Ob, H2-Q6, H2-Q7, Hamp, Hamp2, Herpud1, Hgfac, Hipk3, Hmgcr, Hmgcs1, Hmgn2-ps1, Hnf4a,
Hs6st1, Hsd17b10, Hsd17b7, Hsp90b1, Hspa5, Hspb8, Hyal1, Hyi, Id1, Idi1, Ier2, Ifrd1, Igf1, Igfbp1, Il1r1, Il6ra, Itih2, Itih3, Ivns1abp, Junb, Kdm2b, Klf10, Klf2, Lbr, Lcn2,
Ldha, Lgalsl, Litaf, Lnx1, Lpin1, Lrg1, Lrp1, Lrrc59, Lss, Lyplal1, Manf, Gck, Map7d1, Marco, Mat1a, Mid1ip1, Mocs1, Msmo1, Mst1, Mt1, Mt2, Mtss1, Mvd, Mvk, Nab2,
Nampt, Ndufv1, Nfe2, Nnmt, Nrbp2, Nsdhl, Nudt16, Oat, Ocel1, Papss1, Parp16, Pcdh1, Per1, Pglyrp2, Pik3r1, Pim3, Pisd-ps3, Plce1, Plin5, Pmvk, Pold2, Pptc7, Prodh, Cap1, Prtn3,
Prxl2b, Pttg1, Qpct, Rab30, Rab4a, Rbm3, Rbp1, Rcl1, Rdh9, Retreg1, Retsat, Rgs5, Rnase2a, Rnf103, Zfp36, Rnf149, Ropn1l, Rpap3, Rrbp1, Rusc2, Rxra, Saa4, Sat1, Scara5, Scarb1,
Sdc1, Sdsl, Sec14l4, Serpina3m, Serpina3n, Serpine1, Skap2, Slc20a1, Slc22a7, Slc25a22, Slc25a25, Slc37a4, Slc38a3, Slc39a14, Slc41a2, Slc45a3, Smad6, Snhg5, Snx10, Snx17, Socs3, Xdh, Sqle, Srebf1, Srebf2,
St3gal4, St3gal5, Steap4, Sult1a1, Susd6, Swap70, Tacc2, Tars1, Tcim, Tent5c, Tgm1, Tiparp, Tkfc, Tmem184c, Tnfrsf1a, Tob2, Trp53inp1, Tsc22d3, Tspan4, Tstd1, Ttpa, Tuba1c, Ulk1, Usp2, Whr1,
Wsb1, Xlr3b, Xlr4c, Zfp395

Down-regulated or lower (320):
6430706D22Rik, Aadac, Abca8a, Abcb10, Abcc2, Abcc3, Abcc6, Abhd4, Acsm1, Acy3, Adh4, Adhfe1, Adra1b, Adss1, Agl, Agxt, Ahr, AI317395, Akr1b7, Akr1c13, Akr1c14, Alas1, Alas2, Aldh1a1, Aldh1a7,
Aldh3a2, Aldh7a1, Ammecr1l, Anxa5, Aox1, Arhgef10, Arl6ip1, Arpp19, Arsa, Aspa, AW112010, BC021614, Bcar3, Bco2, Bdh1, Bkgd, Bpnt1, Bst2, C6, Ca3, Ca8, Carmil1, Cbr1, Ccl27al, Ccl27b,
Ccl9, Ccn4, Ccnd1, Cd5l, Cdh1, Cdk1, Cdk18, Cds2, Cela1, Ces1d, Ces1f, Ces2a, Ces2c, Chac2, Chn2, Clec2h, Cnmd, Cnot8, Coq7, Cpe, Crot, Csrp3, Cyp1a2, Cyp26a1, Cyp2a5,
Cyp2b10, Cyp2b9, Cyp2c29, Cyp2c37, Cyp2c38, Cyp2c50, Cyp2c54, Cyp2c55, Cyp2c68, Cyp2d10, Cyp2d13, Cyp2d9, Cyp2g1, Cyp3a11, Cyp3a41b, Cyp4a12a, Cyp4f15, Dct, Ddc, Defa15, Depdc7, Dio1, Crp, Dnajc15, Dram2,
Dusp6, Egln3, Elovl2, Elovl3, Entpd5, Ephx1, Ercc3, Ethe1, Fabp1, Fabp2, Fads1, Fbxo21, Fdx1, Ferry3, Fhit, Fkbp9, Folr2, Foxa1, G0s2, G6pc1, Gabarapl1, Gadd45a, Gadd45b, Gas1, Gas2,
Gch1, Gclc, Gdf15, Ggcx, Ginm1, Glyat, Gm2a, Gm8615, Gna14, Gpcpd1, Gpx4, Gsta1, Gsta2, Gsta4, Gstm1, Gstm2, Gstm3, Gstm4, Gstm6, Gstt1, Gstt3, H2ac23, Hacd1, Haus1, Hba-a2,
Hbb-b1, Hdhd2, Hsd17b2, Hsd3b3, Hsd3b5, Hsd3b6, Hspa1b, Hspb1, Hunk, Hycc2, Ifi47, Ikbke, Il15ra, Inmt, Irs1, Katna1, Keg1, Klhl5, Lactb, Lactb2, Larp1b, Lect2, Lifr, Lims2, Lipa,
LOC100504949, Lpl, Lratd1, Lsm10, Lsm4, Lyz1, Lyz2, Mad1l1, Mal2, Meig1, Mettl23, Mettl5, Mlh1, Mlxipl, Mocos, Pfn2, Mrnip, Mrpl14, N4bp2l1, Naglu, Nat8f1, Ncald, Ndrg1, Ndufs5, Nedd9,
Nfe2l2, Npr2, Nqo2, Nr0b2, Nr1i3, Nrbf2, Nrep, Oma1, Orm2, Orm3, Ormdl3, Osgin1, P2rx4, Papss2, Pctp, Pepd, Pfn1, Pgap2, Pgpep1, Phkb, Phlda1, Picalm, Pik3c2a, Pip4p2, Pla2g12a,
Pla2g6, Ppara, Ppm1m, Ppp1cc, Prom1, Prune1, Psmg1, Ptprf, Rad51b, Rapgef4, Rarb, Rdx, Rfx5, Rnf186, Rpl22l1, Samd4, Sar1b, Sco2, Sdhaf4, Selenof, Selenoh, Septin9, Serpina6, Serpine2, Setd4,
Sgk2, Sgpl1, Spp1, Sh3yl1, Sipa1l2, Slc13a2, Slc15a4, Slc22a1, Slc22a30, Slc22a5, Slc23a1, Slc23a2, Slc25a30, Slc25a37, Slc25a42, Slc26a1, Slc60a2-ps1, Smagp, Smdt1, Smpd2, Smpd3, Sparc, Spast, Spsb4, Stbd1,
Stk25, Stmn1, Sucnr1, Sult1c2, Syt1, Tbcel, Tcea3, Tefm, Tgds, Tgfbr2, Thnsl2, Timcc, Timd2, Timm8a1, Timmdc1, Tlcd4, Tmem184b, Tmem53, Tmt1b, Tmtc4, Tnfaip2, Tnfaip8l1, Top1, Tpmt, Tprkb,
Trappc13, Trib3, Trip4, Tsku, Ttk, Ttc39b, Tyrobp, Ube2c, Ugt2b1, Ugt2b34, Ugt2b38, Ugt2b5, Upp2, Usp10, Vnn1, Wdtc1, Ybx3, Zfp617, Zmynd8, Zzz3

Study: GSE40120
